Organism: Homo sapiens
Source: Enrichr library L1000 Kinase and GPCR Perturbations
Set type: genes differentially expressed after knockdown, knockout, mutation or overexpression of the named gene
Resource: https://clue.io/

Up-regulated or higher (300):
AATF, ABCA3, ABHD11, ABHD18, ACOT7, ADARB2, AGFG2, AHCYL2, AIMP2, AKAP8, AKR1A1, ALDOC, ANKHD1, ANKRD1, APOLD1, APOO, ARL14, ATP13A2, AUH, BCAS3, BCAT1, BRCA1, BRIX1, BTK, BTN2A2,
C11orf24, C1QL1, C5orf22, CAPN5, CAV3, CBR3, CCDC170, CCDC22, CCNA2, CDC25C, CENPE, CENPU, CEP63, CGA, CGREF1, CHEK2, CHRNA6, CHRNB1, CLEC16A, CLEC4E, COASY, COG5, COLQ, COQ8A, COX16,
CPAP, CREBZF, CRK, CROCC, CST5, CTIF, DBN1, DCLRE1A, DCPH1, DDT, DKK2, DNAH2, DNASE2, DND1, DROSHA, DUSP22, EBF2, EBI3, EDNRB, EGFR, EIF2B5, EIF4ENIF1, ELOVL6, ELP4, EPB41L3,
ETV1, FAM114A2, FAM168A, FASTKD4, FGF9, FRG1, FSTL3, GABPB1, GARNL3, GCFC2, GCM1, GFRA1, GH1, GIGYF2, GNA12, GOLPH3, GPATCH4, GPN3, GPR135, GPR39, GPX3, GTF2B, GTSE1, H2AC13, H2AC14,
H2AC4, H2BC10, H2BC6, H2BC7, HDDC2, HERC2P3, HEXB, HOOK2, HOXB8, HRC, HSPA9, HTN3, ICAM3, ID2, ID2B, IDE, IDI1, IFNA21, IFNA6, IFNB1, IGF1, IL13RA2, IL1R2, IMPA1, INSL3,
IRF4, ITGAX, JADE2, JAM3, KAZN, KCNC1, KCNK13, KDSR, KIF25, KIF25-AS1, KISS1, KLHL24, KRT75, KRTAP1-1, LAG3, LAS1L, LCOR, LHFPL6, LIG3, LILRP2, LLPH, LOC100129250, LPL, LSR, LUC7L3,
LYRM1, MAGEH1, MAK, MAMLD1, MAP2K3, MAP3K20, MBP, MC2R, MCMBP, MFAP3, MIA3, MID1IP1, MINDY1, MIPEP, MKRN3, MRS2, MSL3, MTCH1, MTHFR, MUSK, MYB, MYBPC3, MYCL, MYH6, NAV3,
NBR1, NCBP3, NDUFB11, NFKB2, NIPBL, NKAIN1, NMT2, NR3C1, NSD3, NUMB, NXT1, OBP2A, OPA3, OR7E24, OXSM, PAF1, PAFAH1B2, PCDHB11, PECR, PEX5L, PFKFB4, PHF8, PHKA1, PIAS1, PJA1,
PKN1, PKNOX1, PLA2G6, POLR1E, PPARG, PPAT, PPP1R12A, PRDM5, PRPSAP1, PRUNE1, PSMD14, PSMD8, PSMG2, PTTG3P, PYY, QKI, QTGAL, RAB29, RAD23A, RALGPS1, RAP1B, RASAL2, REPS1, REV1, RPL31,
RPL7, RRP12, RRP7A, S100A4, S1PR2, SATB1, SESN1, SEZ6L, SH2D1A, SIGLEC15, SLAMF1, SLC30A10, SLC30A5, SLC35B1, SLC36A1, SLC37A4, SLC43A1, SLC67A1, SLC67A1-AS, SLC67A2, SLC6A2, SMCO4, SMIM7, SMR3A, SMR3B,
SNTB2, SPOP, SPX, SSUH2, ST20, STARD8, STAT5B, STK3, STS, SULT1C2, SYNJ2, SYNPO2L, TACC1, TAX1BP1, TBC1D8, TCL1B, TFAM, THAP11, TMEM11, TMEM160, TMEM238L, TNNT1, TRAF3IP2, TRPC2, TSNAX,
TTI2, UBE2D3, UCK2, UNC93A, USP9X, UTP18, VARS1, VAV3, VPS26C, WAS, XAB2, YIF1A, YIPF5, ZC3H13, ZFYVE26, ZKSCAN3, ZMPSTE24, ZNF185, ZNF287, ZNF419, ZNF592, ZNF672, ZNF771, ZNF778, ZNHIT2

Down-regulated or lower (300):
AAAS, ABCB11, ABCC9, ABCD4, ACADL, ACAP2, ADAM2, ADCK2, AKAP9, AKR7A2, ATF7IP2, ATP2B3, ATP5PB, B9D1, BABAM1, BAP1, BCL2, BECN1, BPHL, BRSK2, BTG4, C1orf116, C1orf21, C8orf44, CA5B,
CARD10, CASKIN2, CAV2, CCDC33, CCL11, CCL23, CD207, CD99, CDC20, CDH15, CDH8, CDK13, CENPI, CEP164, CHM, CHRNB4, CIAPIN1, CIITA, CLBA1, CLEC4M, CNNM1, CNOT4, COIL, COL4A1, COPS3,
CRELD1, CRHR1, CTAGE1, CUL4A, CYB5R3, DCAKD, DDX1, DENND2A, DENND6B, DERA, DGKE, DHX32, DIAPH2, DIAPH2-AS1, DSTYK, DUS4L, ECHDC1, EDRF1, EIF5A2, ELOA2, EPB41, EPB41L4A, EPB41L4A-DT, ERAP1, ERF,
EXOG, EXT1, FAM131B, FANCG, FEZ1, FGF5, FHL1, FKRP, FLAD1, FLJ11710, FLT1, FLT4, FOXL1, FTH1P5, GAPDHS, GBF1, GBX2, GID4, GLMN, GNAT1, GNRH1, GPC5, GPR107, GPR32, GPR37L1,
GRB7, GRTP1, GTF3C3, GUF1, GZMH, H2BC15, HCG4B, HCRTR1, HEXA-AS1, HMGN2, HOXA7, HPGD, HS3ST2, IFNA16, IFNA2, IGF2BP3, IGFBP7, IHH, IL17RC, IL22, IL5RA, INPP5J, IQSEC3, ISG20L2, ITGA4,
ITPKB, ITPR2, KCNA3, KCNC2, KCNN2, KEAP1, KIAA0319L, KIAA1549L, KIAA1654, KLF17P1, KPNA5, LHX1, LINC00837, LOC100134713, LOC282997, LOC284244, LOC51145, LOC728855, LPAR3, LPAR4, LRRC19, LRRC37A4P, MAGEC3, MAN1A2, MANBA,
MAPRE2, MEAK7, MKS1, MLC1, MLLT3, MPDU1, MRPL33, MRPS18C, MSH4, MTERF3, MTMR9, MTNR1B, MYH15, MYL6, MYO15A, MYO1B, MYO9A, NCAN, NCDN, NDRG4, NEK2, NEK3, NEU2, NFRKB, NLGN3,
NMUR1, NOX3, NOX4, NPHP1, NPR1, NTRK1, NUP160, NVL, OCLM, OGDH, OR7E156P, ORMDL2, PAFAH2, PCBP2, PCDHA2, PCSK7, PCYT1A, PDE6C, PFKFB2, PGGT1B, PHF24, PHLDB1, PIGZ, PKLR, PLA2R1,
PLEKHA8P1, PMEPA1, POLR2C, POU4F2, POU5F1B, PPARA, PPEF1, PPFIBP1, PPIA, PPIEL, PPP4C, PPWD1, PRX, PSMC3IP, PVT1, QRICH1, RAB21, RAD51C, RAD52, RADX, RASA3, RASSF8, RBM15B, RBMS2, RBMX,
RECQL5, RETREG2, RFPL1, RIOK2, RNF126P1, RNF25, RPN1, RSRC2, SCGB1D1, SDC1, SERF2, SFT2D2, SHC1, SIRT4, SIVA1, SLC18A3, SLC1A6, SLC25A31, SLC30A4, SLC5A4, SMAD9, SMIM2, SNPH, SNX29, SPARC,
SSH1, STMN2, SULT4A1, SV2A, SVIL, SYT1, TADA3, TBC1D22B, TBCC, TES, TEX12, TGFA, TIMELESS, TIMM8B, TMEM121, TMEM214, TNFRSF13B, TNFRSF14, TNP2, TPT1, TRAV8-3, TRMT9B, TRPM8, TSPO2, TSPOAP1,
TTC23, ULK2, VPS13D, WASHC3, WBP11, YBX3, ZBED4, ZBTB44, ZBTB6, ZC3H7B, ZCCHC4, ZFYVE9, ZKSCAN4, ZNF174, ZNF391, ZNF395, ZNF407, ZNF41, ZNF410, ZNF443, ZNF480, ZNF549, ZNF814, ZNF821, ZXDB

Gene list: PIM2 knockdown 96h HA1E
